Organism: Homo sapiens
Source: Enrichr library Proteomics Drug Atlas 2023
Set type: proteins whose abundance changes after treatment with a compound
Resource: https://www.nature.com/articles/s41587-022-01539-0

Up-regulated or higher (147):
ANLN AEN CBX2 KDM4B JMJD8 AEBP2 TK1 ZNF624 SCARA3 JAK2 RELT GCSH SIMC1 DONSON KDM3A VCAN NCAM1 EFHD2 ZBTB24 RRM2 COQ4 TM7SF3 LZIC MEF2D CDA
SFI1 INCENP ENO1 LRFN4 CALU PLOD1 CCNB1 SATB2 TFR2 TOP2A PFKFB4 CCNE2 JAG2 CDC7 KLF10 KIF27 FOSL1 NAF1 SLC35C1 ZBTB44 TULP4 UBE2T CLSPN ARPP19 ZBTB43
MRPL50 KIF22 PRELID3B MADD RPL26 MEGF8 CCNE1 CEP63 KIF11 S100PBP COQ5 RNF220 AASS TMX4 TLCD3A LRRC58 CASKIN1 HAS3 TLCD4 PRELID1 GMNN PCSK5 COL12A1 ALDOC PICK1
SMTN COL18A1 TSPAN5 RAD54B EEF1A1 FANCC GTSE1 CPA4 TACC3 LYRM4 NOL3 SP100 P4HA1 ELOF1 CDC20 C2CD2L IFT43 KMT2C PLOD2 SUMO2 ZNF746 NDEL1 TFAP2E TWSG1 DEGS1
PMFBP1 TIPIN MAD2L1BP MINDY2 ASF1B PCLAF ORC6 MB21D2 MASTL TNS4 MYBL2 RNFT2 FANCM SLBP EZH2 SUPT4H1 METAP2 ADCY5 RAD51 DCBLD1 MIS18A ETS2 RNF166 XRCC3 ZNF292
LRRC49 COX19 FAM171B SKA2 ZWINT SHCBP1 KAT6B MDM2 BICRA ANKRD16 CDCA5 NR2F2 DHRS3 EIF5A2 WNT16 TXNDC5 DLST CBLB ATXN7L3B NOLC1 CCNA2 PLD6

Down-regulated or lower (147):
- ABCC2 (ATP binding cassette subfamily C member 2)
- ABHD3 (abhydrolase domain containing 3, phospholipase)
- ACTBL2 (actin beta like 2)
- ADAMTS7 (ADAM metallopeptidase with thrombospondin type 1 motif 7)
- ADI1 (acireductone dioxygenase 1)
- AKNA (AT-hook transcription factor)
- ALAS1 (5'-aminolevulinate synthase 1)
- ANAPC11 (anaphase promoting complex subunit 11)
- ANKRD10 (ankyrin repeat domain 10)
- APOB (apolipoprotein B)
- ARHGEF35 (Rho guanine nucleotide exchange factor 35)
- ASAP3 (ArfGAP with SH3 domain, ankyrin repeat and PH domain 3)
- ATL1 (atlastin GTPase 1)
- AZGP1 (alpha-2-glycoprotein 1, zinc-binding)
- B4GALT5 (beta-1,4-galactosyltransferase 5)
- BCL3 (BCL3 transcription coactivator)
- BPTF (bromodomain PHD finger transcription factor)
- BSG (basigin (Ok blood group))
- CAMKMT (calmodulin-lysine N-methyltransferase)
- CASP10 (caspase 10)
- CCAR2 (cell cycle and apoptosis regulator 2)
- CCDC9B (coiled-coil domain containing 9B)
- CCN3 (cellular communication network factor 3)
- CD63 (CD63 molecule)
- CD81 (CD81 molecule)
- CELSR3 (cadherin EGF LAG seven-pass G-type receptor 3)
- CIAO3 (cytosolic iron-sulfur assembly component 3)
- CISD1 (CDGSH iron sulfur domain 1)
- CISD3 (CDGSH iron sulfur domain 3)
- CKM (creatine kinase, M-type)
- CYB561 (cytochrome b561)
- CYCS (cytochrome c, somatic)
- CYP51A1 (cytochrome P450 family 51 subfamily A member 1)
- DPH1 (diphthamide biosynthesis 1)
- DPH2 (diphthamide biosynthesis 2)
- E2F7 (E2F transcription factor 7)
- ELP2 (elongator acetyltransferase complex subunit 2)
- ELP3 (elongator acetyltransferase complex subunit 3)
- EPHA5 (EPH receptor A5)
- ERICH5 (glutamate rich 5)
- ETFDH (electron transfer flavoprotein dehydrogenase)
- FAM221A (family with sequence similarity 221 member A)
- FBXL4 (F-box and leucine rich repeat protein 4)
- FDX1 (ferredoxin 1)
- FECH (ferrochelatase)
- FTH1 (ferritin heavy chain 1)
- FTL (ferritin light chain)
- GALT (galactose-1-phosphate uridylyltransferase)
- GJC1 (gap junction protein gamma 1)
- GSDMD (gasdermin D)
- HIPK1 (homeodomain interacting protein kinase 1)
- HM13 (histocompatibility minor 13)
- HMOX1 (heme oxygenase 1)
- IFIT1 (interferon induced protein with tetratricopeptide repeats 1)
- IFITM3 (interferon induced transmembrane protein 3)
- IFT80 (intraflagellar transport 80)
- ITGAM (integrin subunit alpha M)
- JUN (Jun proto-oncogene, AP-1 transcription factor subunit)
- KAT14 (lysine acetyltransferase 14)
- LAMB2 (laminin subunit beta 2)
- LIAS (lipoic acid synthetase)
- LOC400499
- MAK16 (MAK16 homolog)
- MED22 (mediator complex subunit 22)
- METTL17 (methyltransferase like 17)
- MID1IP1 (MID1 interacting protein 1)
- MIEF2 (mitochondrial elongation factor 2)
- MKX (mohawk homeobox)
- MRPS11 (mitochondrial ribosomal protein S11)
- MRPS15 (mitochondrial ribosomal protein S15)
- MRPS18C (mitochondrial ribosomal protein S18C)
- MRPS21 (mitochondrial ribosomal protein S21)
- MTERF2 (mitochondrial transcription termination factor 2)
- MTRES1 (mitochondrial transcription rescue factor 1)
- MUTYH (mutY DNA glycosylase)
- MYH7B (myosin heavy chain 7B)
- NDUFA11 (NADH:ubiquinone oxidoreductase subunit A11)
- NDUFA12 (NADH:ubiquinone oxidoreductase subunit A12)
- NDUFA2 (NADH:ubiquinone oxidoreductase subunit A2)
- NDUFA5 (NADH:ubiquinone oxidoreductase subunit A5)
- NDUFA7 (NADH:ubiquinone oxidoreductase subunit A7)
- NDUFC2 (NADH:ubiquinone oxidoreductase subunit C2)
- NDUFS1 (NADH:ubiquinone oxidoreductase core subunit S1)
- NDUFS4 (NADH:ubiquinone oxidoreductase subunit S4)
- NDUFS5 (NADH:ubiquinone oxidoreductase subunit S5)
- NDUFS6 (NADH:ubiquinone oxidoreductase subunit S6)
- NDUFS7 (NADH:ubiquinone oxidoreductase core subunit S7)
- NDUFS8 (NADH:ubiquinone oxidoreductase core subunit S8)
- NDUFV1 (NADH:ubiquinone oxidoreductase core subunit V1)
- NDUFV2 (NADH:ubiquinone oxidoreductase core subunit V2)
- NPHP3 (nephrocystin 3)
- NTHL1 (nth like DNA glycosylase 1)
- OPA3 (outer mitochondrial membrane lipid metabolism regulator OPA3)
- PDCD4 (programmed cell death 4)
- PIF1 (PIF1 5'-to-3' DNA helicase)
- PIP (prolactin induced protein)
- PLD1 (phospholipase D1)
- PNKD (PNKD metallo-beta-lactamase domain containing)
- POLD1 (DNA polymerase delta 1, catalytic subunit)
- POLE (DNA polymerase epsilon, catalytic subunit)
- POLR3C (RNA polymerase III subunit C)
- POLR3F (RNA polymerase III subunit F)
- PPARD (peroxisome proliferator activated receptor delta)
- PPAT (phosphoribosyl pyrophosphate amidotransferase)
- PPP2R5B (protein phosphatase 2 regulatory subunit B'beta)
- PRIM2 (DNA primase subunit 2)
- PRODH (proline dehydrogenase 1)
- PSMD4 (proteasome 26S subunit ubiquitin receptor, non-ATPase 4)
- PTP4A2 (protein tyrosine phosphatase 4A2)
- RASSF3 (Ras association domain family member 3)
- RGL3 (ral guanine nucleotide dissociation stimulator like 3)
- S100A5 (S100 calcium binding protein A5)
- SAYSD1 (SAYSVFN motif domain containing 1)
- SDHA (succinate dehydrogenase complex flavoprotein subunit A)
- SDHB (succinate dehydrogenase complex iron sulfur subunit B)
- SDHC (succinate dehydrogenase complex subunit C)
- SIDT2 (SID1 transmembrane family member 2)
- SLC38A2 (solute carrier family 38 member 2)
- SLC39A11 (solute carrier family 39 member 11)
- SLC7A11 (solute carrier family 7 member 11)
- SNRNP27 (small nuclear ribonucleoprotein U4/U6.U5 subunit 27)
- SPCS1 (signal peptidase complex subunit 1)
- STEAP2 (STEAP2 metalloreductase)
- TAF1D (TATA-box binding protein associated factor, RNA polymerase I subunit D)
- TAPT1 (transmembrane anterior posterior transformation 1)
- TAX1BP1 (Tax1 binding protein 1)
- TEX15 (testis expressed 15, meiosis and synapsis associated)
- TMCC3 (transmembrane and coiled-coil domain family 3)
- TMEM208 (transmembrane protein 208)
- TMEM209 (transmembrane protein 209)
- TMEM59 (transmembrane protein 59)
- TNFRSF10B (TNF receptor superfamily member 10b)
- TNFRSF1A (TNF receptor superfamily member 1A)
- TNFSF9 (TNF superfamily member 9)
- TOR3A (torsin family 3 member A)
- TPRG1L (tumor protein p63 regulated 1 like)
- TRIM13 (tripartite motif containing 13)
- TRIM16 (tripartite motif containing 16)
- TYMP (thymidine phosphorylase)
- UQCRFS1 (ubiquinol-cytochrome c reductase, Rieske iron-sulfur polypeptide 1)
- ZBTB41 (zinc finger and BTB domain containing 41)
- ZBTB45 (zinc finger and BTB domain containing 45)
- ZDHHC23 (zDHHC palmitoyltransferase 23)
- ZNF362 (zinc finger protein 362)
- ZNF513 (zinc finger protein 513)
- ZNF525 (zinc finger protein 525)
- ZNF543 (zinc finger protein 543)

Gene set: Eltrombopag
